Gene list: MCF7 ALISERTIB 1ΜM 24H
Species: Homo sapiens
Database: Enrichr library Sciplex Drug Perturbation Signatures 2025
Set type: genes differentially expressed after treatment with a drug or compound
Resource: https://jaspar.elixir.no/

Up-regulated or higher (499):
ZNF195, RPLP2, PCDHB16, RPL12, APBB2, PI4KA, DDX6, ORAI2, SLC2A1, UBL3, UBE2B, GDF15, HECTD1, RPL19, GPR160, KIAA1217, RAB3GAP1, PRKX, AREG, THADA, CASK, MYO1B, PFDN4, ERC2, RTF1,
ADCY5, ALCAM, CCND1, GRB2, PPARG, ACTR2, TOX4, MGLL, CD24, SPPL2A, RPL30, TPX2, PKP4, LAMP2, ARTN, UBE3C, POLR2L, RUNX1, GAN, TNFRSF21, MCCC1, MAP4K3, RAB3D, TPT1, MLPH,
CFDP1, PAIP2, SUSD6, RBM3, SEC24A, SMAP1, CDC42SE1, IST1, MPG, OGA, STK40, FMN1, RPS27A, RHBDD1, DCLK1, GIPC1, UGDH, NRBP1, RPS9, EIF2AK1, ST3GAL1, PPM1D, ACTN4, EXOC4, RPS27,
G6PC3, PTPN12, DLGAP4, LCOR, EIF3B, RNASE1, RNF150, MB21D2, PPP2R3A, HNRNPA1, RPS24, ANAPC11, CAMK2D, MARCKSL1, ARPP19, BMPR2, FOXO3, TRIM27, BASP1, CD2AP, ATP5F1E, RPSA, PABPC1, ENSA, VAC14,
LRRC58, KIAA0825, COBLL1, DOCK5, EEF1A2, PKIB, RAPGEF2, STC2, CDV3, USP34, FOXP1, MYL6, AARS1, FLNA, CSNK2A2, ENPP1, FAXDC2, FAU, NEBL, TPD52L1, HMGN1, SPOPL, RPS11, SMAD5, UBP1,
ADGRG6, SESN2, SERINC5, SENP6, OCLN, EHMT1, SHTN1, CHD9, AMBRA1, DTNB, CDK14, PIP5K1A, RBM47, RAB10, RAD54L2, TMEM144, PTPRE, POLDIP3, UBL4A, WDR89, ZC3H3, RPS3, AKAP11, CDK13, RPL37,
LARP4B, ASCC3, COL4A5, XIAP, CXXC5, SESN1, DNMBP, NHP2, ENOX2, MDM2, TANC2, REST, PPP6R3, SPRED2, HIVEP1, RNF168, TRIM24, CBFB, MRPL13, SHANK2, NCKAP1, RPS29, ACER2, TJP1, DUSP16,
BICD1, GSN, RBM25, MAP4, YBX3, GSK3B, ATRX, SEMA3B, H3C4, FOXO1, ABCA12, BBX, TNKS2, AGFG1, CMIP, CAPNS1, CDYL, CNOT6L, RSL1D1, FGF13, MAPK14, CAP1, NCOA3, PRKCSH, GAPDH,
RFX7, CBX3, RPL23A, S100A11, MYO10, HSPB1, RPL32, COX5A, THOC7, KMT2E, GNAS, TFRC, ATP6V0E1, ELF3, WDR44, SYNPO2, ABL1, MAPK6, ESYT2, IGF1R, SEC63, RPS23, GPRC5A, CSDE1, TJP2,
AFF4, BRD10, NXNL2, KLF3, HDLBP, DCDC2, LRRFIP1, LPP, TAB2, DNPEP, RGS6, RPS6, RPLP1, SLC22A23, ANP32A, FOXK2, RBM39, ZFR, SMIM14, PSMB5, PGCKA1, CALM2, CNKSR3, ENG, UBA52,
DNAJC13, RPS17, ZNF217, JPT1, ZNRF1, ITGB5, SETD7, APRT, RAB7A, MLXIP, SCRN1, ROBO1, ARFGEF3, H3-3B, GPHN, SKP1, ARHGAP12, VPS72, EEF2, TMOD3, ARID4B, KRT8, AOPEP, SASH1, PRR11,
SLC43A2, GSE1, RPS18, TRIO, DGCR2, RPL27, AP1M2, EEF1A1, TACC2, RPL28, KPNA6, LGALS3, CAND1, ABCC3, PTPRK, SYTL5, IP6K2, ITGAV, RACK1, PAWR, PALLD, AAK1, SLC25A3, ACTG1, IMMP2L,
GNA14, FBH1, NCAPD2, LY6E, RAB5A, RPL35A, TMEM181, PPDPF, TSC22D2, RPS16, GOLGA4, NPAS2, FGF12, PPA1, PIK3C2B, TMSB4X, TMSB10, TUBA1C, ZNF609, ARF1, KRT18, FARP1, ZFAND3, INPP4A, ZMYND8,
AFTPH, RPS8, ANKIB1, RPS14, GALNT15, MAP4K4, TCF25, RPL14, HPRT1, DSPP, CD63, VMP1, TRIM33, RPL8, CST3, ARHGDIA, PLIN3, UBE2I, NFIB, ZCCHC7, PAPSS2, SENP5, BAIAP2L1, RPL7, ESF1,
MMAB, JOSD2, ANO6, MUC16, ZSWIM6, PITPNB, ARIH1, SERPINA3, ANXA2, EIF3E, ECPAS, MRPL19, CYRIB, SPATS2L, PERP, COX8A, SETX, SYTL2, PIK3CB, FNBP1, FBXO31, MAP2K2, MYH9, RPL35, PPP2R2A,
MBNL1, CAPN8, MYO6, PACS1, LDLRAD4, IP6K1, SGPP1, WDR73, CA4, RREB1, RPL10A, ABHD11, YWHAB, PTPRN2, UBE2R2, DCAF5, SIDT1, HIPK2, UBXN4, PPP1R13B, ATXN1, SZRD1, XBP1, UBAP2, DAAM1,
PSD3, TUBB4B, ARL15, DYNLL2, IQSEC2, REPS1, TRIP12, SET, YME1L1, YPEL2, SLC38A10, MAML3, MXD4, JARID2, SH3D19, ASAP2, KLF6, USP6NL, TBC1D5, IRF2BP2, LARP1B, COX6C, ANO10, CHURC1, ADPGK,
POTEF, PLEKHB2, FUT8, LMNA, PTPRF, TCF12, RPL36, LYPD6B, IGSF1, ASAP1, PSMF1, GTF3A, HUWE1, ATP6V1G1, VASP, NHERF1, GNAI2, REV3L, HSPA4, DTNA, PTPRG, RPLP0, AEBP2, FBXW7, KLHDC10,
TAF1, RPL13A, ADAM10, WWTR1, MZT2A, RAB31, CTNNB1, PNPLA8, AP3B1, SAMD4A, ADNP, NALF1, MYOF, SENP2, CEMIP2, PBX1, NFAT5, PHB2, KARS1, PRPF40A, TASP1, SMAD3, RPL15, SEMA3C, TBL1X,
CPEB4, SEPTIN9, WWP1, INPP4B, RCL1, KRT80, KRT19, NAV1, ABAT, GART, UBE2H, CTBP2, CDPF1, RPL37A, MBD5, MARK3, ANKRD11, SETD2, ANAPC16, RAD23B, RPL18, ARID1B, RPS19, ZFP36L1

Down-regulated or lower (498):
ADI1, SPINT2, BST2, CBX4, GNPDA1, SKA2, GULP1, NDUFA1, TTF2, TOP2B, SPAG9, PTPN1, FAM168A, ICA1, BLM, RAD54L, UBE4B, TUG1, SYMPK, URI1, ZNF566, PRUNE1, TMEM245, CEP350, ZSWIM5,
NUMB, DIAPH3, BRCA1, AHCYL2, BSG, CNOT10, BMP7, SLC29A2, MPHOSPH9, DHRS7B, MMS22L, DYNC2I2, CENPP, MAST4, STAU2, LGALS3BP, SNRNP70, NUMA1, AUP1, FDPS, ZDHHC20, ELAPOR1, ADCY9, NVL, BAZ1B,
PUS7, PTGES2, EP400, TTC17, HOMER1, HS6ST3, ADGRV1, PSPC1, AK1, SCUBE2, SKIC3, LDLR, SMC3, KCTD3, S100A14, S100PBP, DIDO1, TMCC1, PDE7A, ADAMTS19, BRIP1, VAV3, TRPM7, LRBA, CMC2,
FOXRED2, LGALS12, IRX3, TIMELESS, MCM3AP, UNK, DNM1, CLIC4, ZBTB4, BCAS4, HLTF, PCYOX1, SMURF2, TAF15, CLDN7, MKI67, RNF213, LRCH1, CAPZA1, WDR62, SMARCC2, RSF1, BCL7C, CHD6, CDH18,
ARHGAP35, BRCA2, KMT2A, ASH1L, NCAM2, CANX, FOXA1, GREB1L, TACC1, NACA, PHACTR4, UBR3, RBBP8, TRAPPC9, HNRNPA2B1, SLC44A2, ZCCHC8, CELSR1, TRPC4AP, CCDC47, HSP90B1, NOL4L, PCNT, MAP3K20, PTPRJ,
DRC8, CCDC150, EPHA4, PRRC2B, RPRD2, DAD1, KCNJ3, SPIDR, NR2F2, ALKBH5, SDK1, HYOU1, CCNT1, TMBIM6, TUBB, PLEKHA6, RASSF8, SLC24A3, NPEPPS, PLXDC2, PLEC, CIZ1, GAPVD1, MBTD1, MLEC,
SRBD1, DYRK1A, KLHDC4, RRM2, RABGAP1, ZBTB35, ETV6, PRIM2, IGFBP5, RAP1B, NRIP1, RPS6KA5, SLC16A7, MYBL1, MYO1E, TPM3, MIB1, IFI6, HSPA9, PHF21A, SKAP2, MALRD1, TRERF1, NAP1L1, RBL1,
PKM, KIFC1, NRCAM, STK38, KAT6A, OSGIN2, OS9, ATXN2L, LRIF1, SQLE, MYCBP2, CELSR2, WAPL, P3H4, UBE2N, MTHFD1, HELZ, SMYD3, CD276, DDAH1, LMBR1, NOL11, DNMT1, TAOK1, NSD3,
BTAF1, FBXL17, KAT6B, TRPM4, EHBP1, PPP1R12B, USP32, EPHA7, LNPEP, AKAP10, NFATC2IP, MAP3K5, GATA3, PITPNC1, HIP1, APOD, PRKDC, TAOK3, SMG1, LMNB1, PCBP3, TGOLN2, CHD4, DHCR7, SLC7A2,
RABL6, PDIA4, YWHAE, ITPR2, CHLSN, WDHD1, CMTR1, GFRA1, BICDL2, MIA2, ENO1, COIL, GPC6, SRSF4, MAN2A1, ATXN2, SYNE2, SYCP2, SCD, RERE, TELO2, TAPBP, ESR1, NSD2, KANSL3,
RNF216, TTLL10, HMGB1, AKAP13, EIF2S1, CERS2, ITPRID2, CLTC, SIPA1L1, H2AX, PCDH7, ERBB4, ANKRD13D, FGD4, DDX46, MAST2, STAT1, BRI3BP, PARP14, HECTD4, SACK1B, XRCC6, PPIP5K2, GLYR1, MYO5C,
TPM4, LARGE1, SNX13, CBFA2T3, CD9, BPTF, TRPS1, SUPT16H, AGO2, PRLR, ANKFY1, SEC11A, PIK3R1, SLC39A6, BCAS3, NCAPG2, NT5C3A, CDK5RAP2, ANAPC5, WWOX, DCAKD, MPP2, C5AR1, MSI2, CSTPP1,
TUBD1, TNRC18, KYNU, BRAF, NCKAP5, TNPO1, PRRC2C, NDUFB10, PHTF2, NAALADL2, FAF1, POLA2, CD46, NHSL1, VTI1A, NOTCH3, PAFAH1B1, UGGT1, SPTSSB, KDM3B, PPM1H, SLC38A1, ADCY1, ZFHX3, PACSIN2,
SVIL, FREM2, EXOC6B, VPS13D, RCC2, IQGAP1, NRG3, KPNB1, RTN4RL1, PLOD2, SYTL4, MCM4, RNASE12, BAG3, ACACA, DSCAM, PCGF6, TMED10, CD47, HIVEP3, FANCC, CSE1L, GPATCH8, MELK, POLE2,
GRHL2, NECAB1, NPNT, LLGL2, CREB3L2, SLC3A2, MAPK1IP1L, METTL16, IPO9, LARP1, TSEN54, FBXO42, IDH2, CHCHD3, POLK, TMEM164, POLR2A, RFWD3, PDXK, PLXNA4, SLC35E2B, FNBP1L, AMZ1, INTS6, CD81,
CADM1, FANCA, EMB, NUP107, TMEM178B, APPBP2, STK24, MORC2, NEMP1, PRKAR1B, EEA1, BCL2, PRKCA, FUCA2, E2F7, FAM193B, EMP2, CKAP5, MDGA2, GTF3C2, BAG6, BLTP2, RHEB, ELOF1, ADAM17,
WDR33, ANK3, NOP58, SLF2, RPN1, UTRN, PAXBP1, FBXL20, ERC1, DHTKD1, VPS26C, CTCF, CPT1A, ZNRF3, USP1, STXBP5, XYLT2, MIS18BP1, FANCI, THSD4, MCM6, MACF1, EVL, RANBP17, SUMO2,
TOP6BL, ZNF107, STARD13, GNGT1, LMAN2, CALCR, ATAD2, NCOR2, LIN9, MAGI3, CTSD, CYB561, SPG7, ST7L, SCAPER, MECOM, ZNF718, ACIN1, EIF2AK2, SNX29, DHDDS, NRP1, ICMT, TMPO, SLC9A2,
ZHX3, RAD51B, TNK2, PMEPA1, MUSK, MRTFB, CHD1L, CDKAL1, DNAJC6, GTF2I, XYLT1, POLE, AMFR, MAP3K3, SNTB2, RBM4, SEL1L, MACROD2, RAB11FIP3, SGCG, CDR2, EIF4G3, UBE2Z, TBC1D9, RRM1,
RAD51C, ELP2, POLA1, FAM177A1, TMTC2, ATP1A4, KIAA0319L, SPOP, SMC5, HIF1A, OSBPL10, PTPN11, HOOK2, PARD6B, ADAM15, HLA-B, GLI3, RGS3, USP37, RERG, PPP6R2, CCT2, GMPS
